Gene set: ML-258
Species: Homo sapiens
Database: Enrichr library LINCS L1000 Chem Pert Consensus Sigs
Set type: genes differentially expressed after treatment with a drug or compound
Resource: https://maayanlab.cloud/sigcom-lincs/#/Download

Up-regulated or higher (246):
ABCG2, ACSM3, ACTA1, ADI1, AGA, AGL, AGR2, AKAP7, ALDH1A2, ALDH2, ALOX15B, AMACR, AMDHD2, AMIGO2, ANXA1, ANXA6, APLP2, APOBEC3G, ARHGEF3, ASCL1, AXL, BANK1, BCHE, BHLHE41, CALD1,
CALML5, CAPN2, CAPZB, CASP10, CD200, CDC20, CDC42BPB, CDC42EP4, CDH2, CHMP6, CKS2, CLCN3, CLDN3, CLIP3, CLSTN2, CMPK1, COL4A2, COL4A3, COL8A1, CORO1C, CRIP1, CRYAB, CTBP2, CTSH, CXCL11,
CYP24A1, DAPK1, DCBLD2, DLK1, DPYSL3, DSC2, DSTN, DUSP5, DYNLT1, E2F2, EAF2, EHF, EIF5A, ENC1, EPHX1, ERBB4, ESR1, FBXO11, FCER1A, FHL1, FOXL2, FRZB, GALC, GALNT7, GASK1B,
GLS, GNS, GOLM1, GPM6A, GPR17, GREB1, HACD1, HEXB, HMGB2, HNRNPU, HOPX, HOXB13, HS3ST1, HSPA8, HSPB8, IARS2, ICAM4, ID4, IGFBP2, IL13RA2, INAVA, INSM1, ITGA3, ITGA4, ITM2A,
ITM2C, ITPR1, JAG1, JCHAIN, KANK1, KCNN2, KCNN4, KLK2, KLK3, KLK5, KLK6, KLK8, KRT18, KRT7, KRT81, LAPTM4B, LDOC1, LGALS1, LGALS2, LMNB2, LRRC31, LSM5, LY6D, MACF1, MAD2L1,
MALL, MAP3K1, MAP7, MAP7D1, MARCKSL1, MB, MBOAT7, MCUB, MEF2C, MLF1, MLPH, MS4A3, MSMB, MSN, MYBL1, MYBPC1, MYH2, MYO1D, MYOF, NDN, NEDD4, NFATC3, NKX2-1, NKX3-1, NME4,
NPC2, NPR3, NPTX2, NQO1, NR0B1, NT5E, P4HB, PBX1, PDE9A, PDGFC, PDIA3, PDK1, PDLIM3, PEG3, PLAA, PLAAT3, PLGRKT, PPFIBP1, PRG2, PRKACB, PRKCA, PRKCQ, PRKD1, PRUNE2, PSAP,
PSIP1, PTHLH, PTP4A2, PTP4A3, PYGB, QPCT, QSOX1, RAP2A, RBBP4, RBM47, RBP1, RHOB, RNASE1, RNF19A, RNF19B, RRM2, RRS1, RXYLT1, SCGB2A1, SFTPA2, SH3BGRL, SI, SLC22A3, SLC24A3, SLC39A8,
SLC44A4, SNRPD2, SORBS2, SPAG16, SPINK2, SPTBN1, SRC, SRR, ST18, STAR, STATH, STX8, SUCLG2, SVIL, TAL1, TARP, TBL1XR1, TCAF1, TCEAL2, TCTA, TFEC, TFPI2, TLE4, TLR4, TM4SF1,
TMPRSS2, TNFRSF17, TNNT1, TPD52, TPD52L1, TPM2, TPM4, TRAPPC3, TSC22D1, TSPAN6, TUBB6, TXK, TXLNA, TYMS, UCHL1, UGT2B17, VANGL1, WT1, ZBTB38, ZMYM1, ZSCAN31

Down-regulated or lower (248):
MAGEA3, VSNL1, SCD5, CEMIP, ELOVL2, GPRC5A, TRIM29, SOD2, CHI3L1, THBS2, IRS1, PLK2, ZIC1, SGCE, TNC, CIB1, PTGER4, MAP1LC3B, POSTN, PIAS1, L1CAM, PCOLCE, CXCL1, TUBB2B, GATA3,
MIOS, PLXNC1, COBL, TM4SF4, GREM1, TNFRSF10B, ZNF586, SLA, AQP3, STC2, NGRN, F2RL1, NXF1, EFNA1, TULP3, MAFB, IL1RN, PPL, PUDP, LAMA2, CHAC1, RGS16, STOM, CD93, MRPS30,
ZNF91, FCGR3B, IRF6, RND3, KCNJ2, USP10, SERPINA5, A2M, DDX21, CAV1, GATM, GPC3, OSBPL2, FGG, LOX, SLCO3A1, PLLP, CRABP2, XPO7, AGT, SERPINA1, OXA1L, QDPR, CXCL8, ASAP2,
OSBPL1A, PLCG2, GPX2, SERPINF1, CP, PLVAP, IGFBP5, CFB, GSTA1, LPAR1, NEFM, TMT1A, GPM6B, ASAP1, HEY1, ADGRF5, TBC1D1, SC5D, ABCC5, NINJ1, DDIT3, MGLL, ROBO1, SLPI, CARMIL1,
CD44, APOB, PAK1, S100A8, CAV2, LRRFIP1, CFI, ASS1, ACSL3, PRPH, SNAI2, CSRP2, CXCL2, CLU, SKAP2, SLC2A10, C3, ADIPOR2, FLT1, BMP4, MAB21L2, ERVMER34-1, FBLN1, APOH, MME,
IFITM2, HILPDA, PEG10, CHEK2, CLDN5, ACAA1, HP, CD163, CXCL12, COL15A1, FGB, AKR1C2, SPINK1, SLC39A14, RGCC, PXDN, FBXL12, HMGCS1, ARHGEF40, SEMA3F, STK39, LPL, LAMB1, LAP3, NUDT9,
DLC1, SYBU, CES1, TIMM17B, MTUS1, PCSK6, SELENOP, CXCL14, IGF2BP3, ST6GAL1, G0S2, ATF3, RAPGEF5, MKNK2, ALB, LTF, ORM1, STC1, TWIST1, ID1, SV2B, CAVIN3, NNMT, TMEM176B, AKR1C1,
SERPING1, KRT15, RARA, ABHD3, BHMT, GPNMB, CDC25B, MECOM, VTCN1, INHBA, MAN1C1, PER1, SDC2, PDGFRL, GBP2, IL1R1, RARRES2, ACSL1, GLUL, S100A9, TNFAIP6, GCH1, RBP4, PFKFB3, TF,
RPA3, C1QTNF3, OSBPL3, PDE2A, SERPINB5, CCL21, CFH, IDH2, ACKR1, MXRA5, ARHGAP32, BLNK, COQ8A, TBC1D16, GC, ACD, SERPINA3, CIAO3, F3, GAP43, MAGI1, BGN, LRRC15, MPC1, ACTA2,
LRRC17, ZNF652, DAXX, INHBB, HYAL1, PVALB, TIMP3, EMC2, SPARCL1, NRN1, ACKR3, TMEM131L, SVEP1, ASPN, CCDC86, PDZD2, NTS, ADD3, KRT5, FGA, GOT1, ANKRD46, SLIT2
